Organism: Homo sapiens
Source: Harmonizome dataset LINCS L1000 CMAP CRISPR Knockout Consensus Signatures
Set type: gene perturbation
Association: gene-gene associations by differential expression of gene A following perturbation of gene B
Measurement: gene expression by L1000 assay

Increased expression (249):
S100A8 IFITM1 LTF MT1E MT1X KRT15 SERPINF1 XPO7 MT1HL1 FABP7 MT1F MT1H IFITM2 NRN1 MT1G MT2A IFI16 S100A9 RUBCNL IKBKE PRKAR2B HLA-B TXNDC9 MYBPC1 TRIM22
KRT5 NRIP3 CHI3L1 SLC25A37 IFITM3 NAMPT KRT23 MPP1 MX1 SIRT3 SORD RPS4Y1 MMP7 GABRP MYO1C CRYBG1 RCAN1 PSMB8 LEF1 APOD STEAP1 EIF1AY CD59 SELL RGS10
CXCL8 RARRES1 KRT14 DHDDS F3 RSAD2 GDI2 PSAP THYN1 CSPG5 VSNL1 SRGN GAS1 SFRP1 PPBP MCUB VTCN1 CHPT1 PADI2 CTSB PLTP ATP6V0E2 SRD5A1 ACAD8 LTB
SERPINA3 SLPI ESR1 UBE2L6 CHRDL1 RFC5 ASH2L MME TIMP4 SLC4A1 LGALS13 IFIT1 DDX11 HLA-C KDM7A PLAUR S100B HAMP C3 RBM38 ZFP36L2 GLDC EFEMP1 BAMBI TSPAN5
LAPTM5 HCLS1 OAS1 CFI PDGFRL CD163 CD9 PLGRKT PI3 S100A7 CFB PSMB9 SLC43A3 SRPX TRPS1 CMPK1 DIPK1A SELENOP SELENBP1 LY96 NCAPD3 H1-0 CXCL14 NTRK2 OPTN
PTPRZ1 RPS6KA1 HAL CD99 CHEK1 VWA8 TPM2 SLA PCMTD2 GPX1 MMP16 CTSK FCGBP IL1RN TRIM36 PTGDS SLC15A2 IRF7 IGF1 ZW10 STEAP3 ARID4B SEC14L2 NEBL PF4
EMP1 PMP2 SUB1 HMBS RESF1 ELK3 HLA-F SCGB2A2 CCK PIM1 PLAAT4 SERPINB9 HBD KDSR LY6D HMGA1 EPB42 SERPING1 RAPSN LXN ID3 SLC35A5 RMI1 FAR2 ABI1
PUF60 MSRB2 OPHN1 LCN2 LSM5 OAS2 MYD88 ATP6V1B2 CELF2 RHOA VPREB1 OXCT1 USP18 PHF11 MATN2 FXYD5 SLC25A12 ADGRE1 ALDH5A1 ZBTB18 ATG3 RTN2 ALAS2 SLC2A5 CMTM6
ALDH1A3 RPP40 ANGEL2 OLFM4 CD53 JCHAIN ST6GAL1 MYB SPARC PAK1IP1 SYNM LMNB1 KRT6A IFI44L ACSBG1 OAT NFIB SH3BGR HERC5 BIN1 DNMT3B ATP1A2 PGGHG CDCA4 NNMT
CDC37L1 TOMM20 TCTN2 PRDX2 VCAN TCL1A PLIN1 MB PKP1 CYP1B1 RFC3 IL2RG MX2 NPTXR PSIP1 TUBB2A PLBD1 EYA2 BNIP3L NAB1 SATB2 GYPC EIF5A AKAP7

Decreased expression (250):
AKR1C3 AGR2 MAP7 ADGRF5 GSTA1 NPTX2 PPP1R3C PEG10 TOX3 SLC3A1 GPX3 RNASE1 AMIGO2 HSPB8 COXFA4L2 MAST4 FOLR1 FXYD2 CPE SNAI2 APOLD1 PIEZO2 PDK4 CITED2 PMM2
DNAJB6 RGS5 PAPSS2 PDGFD WFDC1 NELL1 ABCC3 SPINK1 GUCY1A1 CADM1 ZNF91 RHOBTB1 MYRF TSPAN12 DYNLL1 RNF167 GAREM1 DUSP1 ACLY CYFIP2 PLS1 SRC NDRG1 GALNT14 SULT1C2
TGFB1 ENPEP LGALS2 EPAS1 PHACTR2 DDAH1 KCNK3 LIMCH1 PCK1 ADIRF ST18 TBX2 HMGCS2 MYH9 TBL1X PEG3 PDE10A SYNPO PDZK1 BEX1 COL4A2 BRD4 ZDHHC11 BCAT2 SLC25A13
AGTR1 ATP8A1 RHOB AKR1C2 REG1A TGFBR2 CPM MYO1D FGFR3 SMAD7 GLS CUX1 SLIT2 SMAD6 ZBTB38 ALDOB PLAT P4HTM ADCY9 PLA1A TARP AKR1C1 MGLL L1CAM TENT5A
TCF21 QPRT CAV2 AHR COL4A5 COBLL1 RCAN2 AMOTL2 CHGA RBPMS SLC17A3 KRT18 ABCG1 CLPX RGS1 PCDH17 SST RASGRP3 BMP2 PELO HSPA2 GALC RNF128 NID1 TUFM
MGRN1 AP1M2 ANXA4 CRIP1 VCAM1 LRP5 SPATA20 ARHGAP29 ADGRL2 GATM SHC1 CALD1 SYNE1 C7 CARD10 LPCAT1 EZR SLC39A8 TNS2 AGAP1 GAL3ST1 GPRC5C EFNB2 CHMP4A FIS1
RAPGEF5 CDH16 SORBS2 PLK2 COL9A2 PLXND1 SMARCC2 GAB2 DKK1 KAZN BTF3P11 ZNF395 RAB38 CA2 SLC38A1 GPC3 EPCAM TSC22D2 COL4A3 MN1 CACNA2D2 NDNF GSK3B RAB32 CENPB
H1-2 MEA1 PLVAP SGK1 MEIS2 UGDH CDH11 IRAK1 FSTL3 ENPP2 PIEZO1 RC3H2 PRPF8 PLPP1 BAZ2A EPS8 TFF1 LAMA5 GGT1 JUP CDKN2C SPRED2 PLXNB2 GSTM3 BHMT
JMJD6 SMTN SPAG4 KDR RAMP3 GDE1 PPARG CCDC198 RGS16 TM4SF4 PPIB PTP4A1 CCNB1IP1 TSPAN8 FSCN1 HMGN3 EDN1 FLT1 ZFHX3 S100A4 KLF4 QKI SLC6A3 ZNF148 ZNF165
TEK MYCN EMCN CD40 FAM117A CCP110 ALDH1A1 SERPINA1 ADGRL4 SPEN GBA1LP SLC27A2 PCSK6 P3H2 TGFA HSPB1 CDC42BPB PTPRB PFKP ELL2 CERS2 COMT YAP1 REEP1 KLHDC10

Set: FPR2
formyl peptide receptor 2.  (NCBI Entrez Gene Database, 2358)
Link: https://ncbi.nlm.nih.gov/gene/2358
